# KUC107191N

Organism: Homo sapiens
Source: Enrichr library LINCS L1000 Chem Pert Consensus Sigs
Set type: genes differentially expressed after treatment with a drug or compound
Resource: https://maayanlab.cloud/sigcom-lincs/#/Download

Up-regulated or higher (246):
ACP5, ADGRG2, ADIRF, AEBP1, AKAP7, ANXA4, APCS, APOBEC3G, APOD, AQP3, AQP9, ARL4A, ARMCX6, ATF5, AZGP1, BAG2, BANP, BARD1, BBOX1, BCHE, BGN, BIN1, BLNK, C4BPA, C6,
CCDC69, CCL2, CCL4, CCL5, CD248, CD8A, CDC20, CDC45, CENPU, CES1, CFB, CFH, CHRDL1, CITED1, CLDN3, CLU, CNN1, CNPY3, COL16A1, CP, CPT1A, CRYM, CSRP1, CTBP2, CTH,
CTSK, CTSO, CX3CR1, CYP1B1, DDIT3, DDX39A, DENND2D, DES, DVL2, ECHDC3, ECI1, EIF4E2, ELF3, EML3, ENPP1, ESR1, FBP1, FBXL12, FGB, FGF13, FGL1, FKBP11, FTH1, GABRP, GAS1,
GC, GDF15, GMPR, GNAL, GNLY, GPM6B, GPR137B, GSAP, GSS, GTPBP8, GZMA, GZMB, GZMH, GZMK, HAUS3, HEATR1, HERC5, HLA-DPB1, HLA-DRA, HMGN4, HOXA11, HOXC10, HOXC6, HP, IDO1,
IER3IP1, IFIT2, IFIT3, IFT25, IGFBP4, IL7R, ING3, ISLR, ITIH1, ITIH3, KCNMB1, KLRD1, KLRF1, KLRK1, KRT14, KRT15, LAP3, LIPT1, LITAF, MAGEA3, MAGEA6, MAGEB2, MAN1C1, MAOB, MBP,
MCM5, MCUB, MCUR1, MLPH, MSMB, MT1X, MX1, N4BP2L2, NANS, NAXD, NDUFA6, NIT2, NKG7, NMRK1, NNMT, NOTCH2NLA, NR2F2, NUPR1, NUSAP1, NVL, ODC1, OFD1, ORC5, ORM1, OSBPL8,
OSR2, PARP12, PARP8, PDGFRL, PDLIM3, PDLIM4, PER2, PHLDA2, PIP, PLAAT3, PLAAT4, POLG2, POLR3G, PRF1, PRR5, PSMB9, PTGES, PTN, RAB20, RAB29, RAD51C, RALGDS, RAMP1, RBPJ, RBPMS,
REX1BD, RHOB, RND3, RNF125, RNF167, RNF43, RPA3, RPP40, RTN1, S100A6, SALL1, SCGB1D2, SCGB2A2, SCO2, SCUBE2, SEMA4C, SERPINF1, SERPING1, SFRP4, SHLD2, SIKE1, SLC16A6, SLC29A1, SLCO1B3, SLCO4C1,
SMURF2, SNRPG, SNX10, SORD, SPON2, SRD5A1, ST6GAL1, STAT4, STK26, SUPV3L1, TAP1, TAX1BP3, TBL1X, TDO2, TEX30, TFF3, THAP11, THBS2, TIAM1, TM4SF4, TMEM176A, TMEM176B, TMSB15A, TNC, TOR3A,
TRAF5, TRAPPC3, TRIB3, TRIM8, TRIOBP, TRIP6, TRMT11, TST, TTC39A, TXN, TXNDC9, UAP1, UGT2B4, UROD, VCAM1, VEGFA, WDR45, WDTC1, ZNF562, ZNF589, ZSCAN18

Down-regulated or lower (246):
LCP1, PRMT1, F3, MAB21L2, IARS2, AICDA, CANX, ELAVL1, SORL1, CPE, SRSF1, SLC2A5, CALR, KCTD12, PHLPP1, ACTB, JAG1, MBOAT7, VAT1, MSL1, LAPTM5, PDCD6IP, EIF2S3, EEF1A2, KIF2C,
PRAME, AQP4, HEG1, TENT5A, LOX, RASSF2, RGCC, IVNS1ABP, CNN3, SLC4A4, IPO13, UGT2B17, P4HB, CENPE, GLS, NDRG1, THEMIS2, SOBP, ANXA3, UQCRFS1, ACTN1, MPO, FNBP1L, GPI, RNASE2,
LMO3, GYS1, SLC23A2, FXYD3, UBA2, HUWE1, BST2, ENAH, PTGER2, PLAC8, RNPS1, FOXN3, LRRN3, PLS3, AZU1, DNAJA3, COL18A1, GRK2, NDFIP1, TNNT1, CD99, EIF4G1, CADM1, FUT8, TNNC1,
PKM, COCH, APLP2, DTX4, CEACAM6, KRT81, SI, MTUS1, SST, PRTN3, CLCA1, LUM, DOCK2, AKR1B10, TBX3, CORO1A, LAMP3, TPP1, ID3, GASK1B, ADM, FLNA, TFRC, FNDC3B, PLA2G2A,
CCNB2, DMXL2, RPS6KA1, PDE4B, SPRY1, TMEM230, SPARC, SLC7A5, PEG10, FOCAD, ASAP1, ZG16, TAGLN2, MTF2, SV2A, STAR, NRXN3, TNS3, NEDD9, ZNF106, GJA1, SPTBN1, BSG, SELENOP, ITGB2,
GMFG, TREM1, FASTKD5, EXOSC4, OAZ1, ADAM10, MACF1, TAL1, MYO6, FZD6, SPINK4, TKT, SIRPA, REG3A, CA9, NRP1, MNDA, MECOM, CLEC2B, LIMCH1, CSF3R, FGF9, GAS7, ARNT2, SERPINB5,
PEG3, ARHGAP32, CDC50A, GNAS, GPATCH8, LYZ, NNT, CTSE, FOXF2, SELL, ALOX5AP, UBE2H, BPI, ELL2, ABCC1, CA2, RNF128, NID1, GYPC, PGD, CD59, WDR7, SPON1, PITX1, RGS13,
MS4A3, CHGB, SGK1, SYNPO, CXCR4, FBN1, ELANE, TLR4, HSP90AA1, ETHE1, MGAT4B, KDELR1, DKK3, PLCB1, ATAD2, MAN2B1, SLC1A1, BTBD3, GCG, TRAM1, TSPAN7, TM4SF1, SIK1, CALB1, SPARCL1,
A2M, ITGA6, ELMO1, LPXN, TGFB1, CD34, TMEM259, RPS6KA3, SPINK2, FOLR1, ADA2, WNK1, RAC2, SLC9D1, CLCA4, CLIC5, NFATC3, BZW2, CTSG, EMP1, BEX1, PLPBP, PSMD10, ABLIM1, ASPH,
PLAT, PLXNA2, PIP5K1B, FASTKD1, BMP2, CLTB, PKP2, GUCA2A, RHOBTB3, KPNA4, SCG2, RAPGEF4, ATP1A1, EDN3, GSTM3, HIPK3, REG1A, PCBP2, SLC38A2, RAB1A, ALDH18A1
